# phensuximide

Organism: Homo sapiens
Source: DSigDB
Evidence: expression signature from Connectivity Map microarrays

Down in PC3 cells (2):
- CCNE2 (cyclin E2)
- SCAMP1 (secretory carrier membrane protein 1)
